# BRD-K93623501_NCGC00186101-01_HEPG2_6.0_h_10.0_um

Organism: Homo sapiens
Source: Harmonizome dataset LINCS L1000 CMAP Signatures of Differentially Expressed Genes for Small Molecules
Set type: small molecule perturbation
Association: gene-small molecule associations by differential expression of gene following small molecule perturbation
Measurement: gene expression by L1000 assay

Increased expression (45):
- IGF1 (insulin like growth factor 1)
- SCG2 (secretogranin II)
- MT1G (metallothionein 1G)
- TRIM2 (tripartite motif containing 2)
- RARRES1 (retinoic acid receptor responder 1)
- MT1E (metallothionein 1E)
- TSKU (tsukushi, small leucine rich proteoglycan)
- DKK1 (dickkopf Wnt signaling pathway inhibitor 1)
- BAG2 (BAG cochaperone 2)
- ARHGAP6 (Rho GTPase activating protein 6)
- AKR1C2 (aldo-keto reductase family 1 member C2)
- AKR1C3 (aldo-keto reductase family 1 member C3)
- RAMP1 (receptor activity modifying protein 1)
- PRAME (PRAME nuclear receptor transcriptional regulator)
- IRS2 (insulin receptor substrate 2)
- ATP10B (ATPase phospholipid transporting 10B (putative))
- IGF2BP3 (insulin like growth factor 2 mRNA binding protein 3)
- TKT (transketolase)
- AKR1B10 (aldo-keto reductase family 1 member B10)
- PER2 (period circadian regulator 2)
- CCL19 (C-C motif chemokine ligand 19)
- HMOX1 (heme oxygenase 1)
- MT2A (metallothionein 2A)
- SERPINF1 (serpin family F member 1)
- ISG15 (ISG15 ubiquitin like modifier)
- MAOA (monoamine oxidase A)
- NQO1 (NAD(P)H quinone dehydrogenase 1)
- MX2 (MX dynamin like GTPase 2)
- OAS1 (2'-5'-oligoadenylate synthetase 1)
- MAFB (MAF bZIP transcription factor B)
- CITED2 (Cbp/p300 interacting transactivator with ED-rich tail 2)
- MSMB (microseminoprotein beta)
- MUC4 (mucin 4, cell surface associated)
- MS4A1 (membrane spanning 4-domains A1)
- EMP1 (epithelial membrane protein 1)
- PTGER3 (prostaglandin E receptor 3)
- MT1HL1 (metallothionein 1H like 1)
- G6PD (glucose-6-phosphate dehydrogenase)
- UCHL1 (ubiquitin C-terminal hydrolase L1)
- PGD (phosphogluconate dehydrogenase)
- OAS2 (2'-5'-oligoadenylate synthetase 2)
- MT1H (metallothionein 1H)
- GULP1 (GULP PTB domain containing engulfment adaptor 1)
- HERC5 (HECT and RLD domain containing E3 ubiquitin protein ligase 5)
- MT1X (metallothionein 1X)

Decreased expression (26):
SDC2 MCTP1 CCL5 CST7 PFKFB3 ANXA3 CKLF DHRS7 RGS1 CPB1 KRT19 PROM1 AUTS2 ADGRG6 PPP2R5E KIF20A EDNRB SPON2 TSPAN13 SLC39A6 NKG7 DSP ZNF586 GOLT1B 1060P11.3
LPL
